# PXYLP1

Organism: Homo sapiens
Source: Harmonizome dataset LINCS L1000 CMAP CRISPR Knockout Consensus Signatures
Set type: gene perturbation
Association: gene-gene associations by differential expression of gene A following perturbation of gene B
Measurement: gene expression by L1000 assay

2-phosphoxylose phosphatase 1 (NCBI Entrez Gene Database, 92370)

Increased expression (249):
STAT3, GNAI1, LAPTM4B, CCL20, RPS4Y1, EIF1AY, MAGEA3, CSRP3, DEFB1, IL1R1, COPS7A, NFATC3, SPRED2, KDM5D, HMGCS1, MDK, LCN2, CYP4B1, WIF1, MLF2, RNASE1, CADM1, PFN2, TMC5, DDX3Y,
HNMT, RNF144A, LAMP3, MSMB, COL11A1, SCGB1A1, TNS1, TRIB2, RELB, SOCS2, WFDC2, CXCL1, MAGEA12, FGFR3, ASCL1, ENC1, AKR7A2, SH3BP4, ARG1, PTGES, ACP5, IL6, GAS2, MLF1, DHCR24,
CPM, FKBP9, GAB2, PLEKHA5, RAPGEF2, CFH, CXCL2, GPM6B, PIR, RAB6A, SMARCA1, NIBAN1, RBPJ, ADAR, PTK2, C1orf115, IGFBP2, BBOF1, BIRC3, EGR3, DDAH1, IL27RA, PHTF2, PHB2, CLGN,
BPIFA1, CHN1, BCAT1, KIAA0232, CAPNS1, CXCL13, NFAT5, EMP2, SOAT1, BCAT2, MAGED1, A2M, SGMS1, JAG1, BTBD3, SLAMF7, FAM171A1, MX2, TSPYL5, SEMA3C, IDH2, HLA-DQA1, ARL4A, AKAP13, DOK5,
LRRC8B, KLK11, ATF7IP, C14orf132, PAPSS2, SLIT2, AP2B1, MAOB, TMEM268, FOXO1, CASP10, CP, DRAM1, HERC5, C1S, EFHC2, KIFAP3, CDH11, CH25H, CCL15, TOM1L1, BEX3, DAZAP2, BCL3, HNRNPUL1,
SPON1, SST, CXCL8, AMPH, DCAF16, COPA, PRAME, RSF1, PIPOX, HSPA2, MUC16, TNS3, RGS3, SOBP, WSB2, LGR5, IDE, RAB13, ZNF217, TAGLN2, B4GALT5, CCL4, KCNJ2, ADGRA3, ZCCHC14,
OLFM1, EXTL2, OSBPL9, MAD1L1, LAMC1, GYG1, ADO, LITAF, NOTCH3, KANK2, ENPP2, SLC30A9, DLX2, PRSS21, IFIT2, PDE2A, PLXNA1, NXN, TUBB2A, TNFAIP3, ARMCX2, PHACTR1, ALCAM, PTGIS, ZC2HC1A,
EIF2AK2, ISLR, POGK, P2RY14, CFAP45, ACSL1, AKAP12, UGCG, RNF167, CRYBG3, PIK3CD, LDLRAD4, OLFML2B, CFB, USP18, SFTPB, CCL18, PEX5, CERK, HSPA8, CLIC5, LPCAT1, PSMF1, SERPINF1, SEMA4C,
PROM1, LEPR, XCL1, RHOBTB1, CNN3, DLX5, ANOS1, HOXC10, CETN2, SESN1, LIMCH1, GPX7, RUNX3, PCOLCE2, CYB5R3, PRPS2, KLF9, GPNMB, CAMSAP1, GARS1, FBN1, MFHAS1, DRC9, ABCC4, PER2,
SPAG16, DCPS, ALDH5A1, DKK1, LTB, MMP7, TNFRSF1A, PKP4, CAPZB, MX1, DCXR, EPHX1, PSAT1, RAB5C, CISH, EDNRA, LGALS3BP, POGLUT2, SLC19A2, CCN4, ACSL4, TFAP2A, SNX7, CTSK

Decreased expression (250):
MAP7, PAN2, ADM, CA12, FN1, CA2, CST1, SSBP2, LEF1, S100A8, SERPINB5, TFF1, HBD, WDR7, SPINK2, TPD52L1, RNF128, LYZ, LGALS4, PLIN2, SCGB2A2, ATP8B1, RBM34, SERPINA1, SNCA,
KRT8, SSBP1, F2RL1, CKS2, KHDRBS3, BASP1, TSPAN13, S100A10, KRT6B, CEACAM5, NDRG1, LOXL1, HK2, ZNF721, GJA1, SERPINB2, PCLAF, HMGCS2, FAM216A, SCD5, GUSBP3, H2AC6, SMC1A, SERPINB1, MZB1,
SLC4A4, METRN, MBD2, ANXA1, CXADR, PAX6, PERP, DSG3, PPARG, CRIP1, AKR1C3, ADCY1, EMC7, REEP1, APOC1, FABP5, KRT6A, PLA2G2A, FDX1, GREM1, ZNF160, KRT20, SPRR3, CTSE, CRYAB,
CFD, KANK1, VPS4B, TXNL1, TSPAN12, PRSS3, ALDH1A1, XIC, FAM162A, E2F2, CSTA, PSCA, NPY1R, GRIA2, ITM2A, TXN, ZNF83, BEX1, PF4, TPRKB, NRN1, LRP2, RND3, CRK, CHGB,
NOX1, DUOX2, ABCB1, CD14, NTS, PLAAT4, FHL1, LRRN3, MALL, USH1C, LGALS2, ZNF611, SLC38A1, IPO13, PLXNC1, TFEC, AKAP7, PGBD5, PCDH9, ARPC3, SCG5, SCGB1D2, MEN1, GLIPR1, TH,
SLIRP, FBXW12, CCNG2, DCPH1, KRT5, MFGE8, NDUFB6, KLRK1, KRT7, TBCA, PRR11, NSUN5P1, ABAT, OPHN1, ECM1, JCHAIN, SNX1, CLTB, CLIC3, RAP1GAP2, EHBP1, STXBP2, VPREB3, TIMM13, FST,
AHSP, GPA33, CNIH4, PDLIM3, ARSL, FGL2, FCN1, CDH17, AIF1, TUBA4A, MFSD1, LAMB1, CAMK2N1, LIPG, LHFPL2, UGT2B28, VLDLR, CASP6, VAMP8, MRPL18, GOLGA8A, PCP4, ZNF395, MELK, MMP1,
DSP, CST4, CYTL1, HDDC2, TFF2, STC2, MUC2, NSUN6, HAVCR1, RUFY3, ZNF665, TXNL4A, MKNK2, MTERF3, MTMR11, CXCL9, PYGB, S100A9, DDR2, PPBP, PLOD2, SGK1, LTF, HERPUD1, GGT1,
TNNT1, SELENOT, LXN, HSPA6, RWDD1, CA9, TG, MRPL13, SLC6A8, HSPA1A, NOAZFP, ALAS2, FKBP11, RDH5, LIN28A, ACYP2, SNRPG, TFPI2, NOL3, IRAG2, ATP1B3, NPEPL1, AMACR, EPB41L4B, ATXN7,
TTR, PITX1, ENTPD3, APOA1, HOPX, TFDP1, PIGR, LPXN, ITGA7, MT1F, LONP2, FCGBP, GNLY, ANXA2P2, FAM13A, HILPDA, CAVIN2, RAMP3, CLDN7, DDIT3, NRCAM, TESC, MT1H, PAQR6, HEPH

Link: https://ncbi.nlm.nih.gov/gene/92370
